# fulvestrant-5598

Organism: Homo sapiens
Source: Harmonizome dataset CMAP Signatures of Differentially Expressed Genes for Small Molecules
Set type: small molecule perturbation
Association: gene-small molecule associations by differential expression of gene following small molecule perturbation
Measurement: gene expression by microarray

Increased expression (99):
RUNX1, DMPK, TCF20, MMP16, UPF3A, ELAVL3, SORBS2, CA5B, CTIF, PTCRA, RAP2B, FCN2, STON1, RGCC, RABEP2, NDUFA2, MED25, MXD4, ZZEF1, SNPH, RALGPS1, BDKRB2, PRKCE, TASL, NPHP4,
COL3A1, DYSF, ST8SIA4, LILRB3, PCK1, IL1B, PRKACG, TAPBP, ATP6V1B1, AKAP8L, PLAAT2, PQBP1, AFDN, SPAM1, MAPK11, RBFOX1, FAT4, KRT14, CRYGD, TLR2, CYP4F12, GGT1, GBP1, CTAG2, NOTCH4,
GSK3A, CA4, XPNPEP1, ADAM22, HHAT, IRF2BP1, IGHD, HSD3B2, NME8, CSRP3, S100A2, PMFBP1, TRPC3, TNFRSF11B, KLK7, TRO, PVR, HFE, AMPD3, KRT9, FPR2, ALDOAP2, DNASE1L3, DAPK1, HLA-DOA,
KIF25, EML2, LRCH4, BLNK, TCP10L, POU3F2, RGL1, IGHG1, CD7, TSNAXIP1, S100A7, GRM4, ERAP1, ABO, KIF26B, EXOC6B, CASQ2, IZUMO4, FSCN1, MYL4, GIPC2, BUB1, CRP, HYAL3

Decreased expression (98):
- LRRC61 (leucine rich repeat containing 61)
- DYRK3 (dual specificity tyrosine phosphorylation regulated kinase 3)
- TSKU (tsukushi, small leucine rich proteoglycan)
- HERC3 (HECT and RLD domain containing E3 ubiquitin protein ligase 3)
- AEN (apoptosis enhancing nuclease)
- HSPB8 (heat shock protein family B (small) member 8)
- FOXC1 (forkhead box C1)
- TLR5 (toll like receptor 5)
- DVL1 (dishevelled segment polarity protein 1)
- RASGRP1 (RAS guanyl releasing protein 1)
- FKBP10 (FKBP prolyl isomerase 10)
- WDR3 (WD repeat domain 3)
- MOGS (mannosyl-oligosaccharide glucosidase)
- RPUSD2 (RNA pseudouridine synthase domain containing 2)
- PUS1 (pseudouridine synthase 1)
- COPZ2 (coat protein complex I subunit zeta 2)
- TMPRSS3 (transmembrane serine protease 3)
- GNB1L (G protein subunit beta 1 like)
- BHLHE41 (basic helix-loop-helix family member e41)
- FAM30A (family with sequence similarity 30 member A)
- PARD6A (par-6 family cell polarity regulator alpha)
- JADE1 (jade family PHD finger 1)
- GSTM2 (glutathione S-transferase mu 2)
- CDK20 (cyclin dependent kinase 20)
- SRD5A3 (steroid 5 alpha-reductase 3)
- CXCL12 (C-X-C motif chemokine ligand 12)
- IGFBP4 (insulin like growth factor binding protein 4)
- ZNF816 (zinc finger protein 816)
- GJA1 (gap junction protein alpha 1)
- ERCC5 (ERCC excision repair 5, endonuclease)
- FAM204A (family with sequence similarity 204 member A)
- NTF3 (neurotrophin 3)
- MYBL1 (MYB proto-oncogene like 1)
- JAK2 (Janus kinase 2)
- PIM2 (Pim-2 proto-oncogene, serine/threonine kinase)
- HS3ST3A1 (heparan sulfate-glucosamine 3-sulfotransferase 3A1)
- RAB3A (RAB3A, member RAS oncogene family)
- TMEM120B (transmembrane protein 120B)
- RALGPS2 (Ral GEF with PH domain and SH3 binding motif 2)
- TICAM1 (TIR domain containing adaptor molecule 1)
- ECE1 (endothelin converting enzyme 1)
- PRF1 (perforin 1)
- MYC (MYC proto-oncogene, bHLH transcription factor)
- ASPHD1 (aspartate beta-hydroxylase domain containing 1)
- FBXL6 (F-box and leucine rich repeat protein 6)
- IFT54 (intraflagellar transport 54)
- TBC1D17 (TBC1 domain family member 17)
- CLCN6 (Cl-/H+ antiporter 6)
- ZNF696 (zinc finger protein 696)
- PDZK1 (PDZ domain containing 1)
- LOC390998
- LRFN3 (leucine rich repeat and fibronectin type III domain containing 3)
- LRFN4 (leucine rich repeat and fibronectin type III domain containing 4)
- IER3 (immediate early response 3)
- MVD (mevalonate diphosphate decarboxylase)
- SAMD9 (sterile alpha motif domain containing 9)
- NPY1R (neuropeptide Y receptor Y1)
- GID4 (GID complex subunit 4 homolog)
- HYI (hydroxypyruvate isomerase (putative))
- HDAC11 (histone deacetylase 11)
- IRF1 (interferon regulatory factor 1)
- STC2 (stanniocalcin 2)
- ASB13 (ankyrin repeat and SOCS box containing 13)
- DCP1A (decapping mRNA 1A)
- ZNF442 (zinc finger protein 442)
- FOXN2 (forkhead box N2)
- IL4R (interleukin 4 receptor)
- GATA4 (GATA binding protein 4)
- MAGEF1 (MAGE family member F1)
- SMAD7 (SMAD family member 7)
- SIAH2 (siah E3 ubiquitin protein ligase 2)
- ALG12 (ALG12 alpha-1,6-mannosyltransferase)
- ARTN (artemin)
- LZTS3 (leucine zipper tumor suppressor family member 3)
- SMPD2 (sphingomyelin phosphodiesterase 2)
- FRMD1 (FERM domain containing 1)
- TRAF2 (TNF receptor associated factor 2)
- NUS1P3 (NUS1 pseudogene 3)
- CEBPZ (CCAAT enhancer binding protein zeta)
- RRAGB (Ras related GTP binding B)
- SLPI (secretory leukocyte peptidase inhibitor)
- CTC1 (CST telomere replication complex component 1)
- EGR3 (early growth response 3)
- ADGRE5 (adhesion G protein-coupled receptor E5)
- WLS (Wnt ligand secretion mediator)
- PLCG2 (phospholipase C gamma 2)
- YRDC (yrdC N6-threonylcarbamoyltransferase domain containing)
- RAPGEFL1 (Rap guanine nucleotide exchange factor like 1)
- HOXA4 (homeobox A4)
- SYBU (syntabulin)
- PRR3 (proline rich 3)
- CCND1 (cyclin D1)
- RP2 (RP2 activator of ARL3 GTPase)
- SGK1 (serum/glucocorticoid regulated kinase 1)
- PPP1R9A (protein phosphatase 1 regulatory subunit 9A)
- PSTPIP2 (proline-serine-threonine phosphatase interacting protein 2)
- ZBTB44 (zinc finger and BTB domain containing 44)
- SLC6A14 (solute carrier family 6 member 14)
